Newly ibd susceptibility loci selected, PMC5558637 (Table1)
Homo sapiens, Enrichr library Table Mining of CRISPR Studies

Study: PMC5558637
Set type: hits from tables of published CRISPR screens

Genes (9):
- PTGS2 (prostaglandin-endoperoxide synthase 2)
- CCL20 (C-C motif chemokine ligand 20)
- CD28 (CD28 molecule)
- AHR (aryl hydrocarbon receptor)
- LY75 (lymphocyte antigen 75)
- NFATC1 (nuclear factor of activated T cells 1)
- PTK2B (protein tyrosine kinase 2 beta)
- NFKBIZ (NFKB inhibitor zeta)
- OSMR (oncostatin M receptor)
